Organism: Mus musculus
Source: Enrichr library HDSigDB Mouse 2021
Set type: gene signatures collected for Huntington's disease research
Resource: https://www.hdinhd.org/

Genes (1066):
Dennd5b, Atp2b1, Fancl, Carmil3, Nell2, Arhgef9, Sf3b2, Uba2, Srsf5, Scrn1, Bex1, Ipo8, Trim66, Ndufa13, Hbs1l, Trpv2, Tank, Kctd8, Cetn3, Sult4a1, Abcd3, Ier5, Eid1, Dcaf6, Trappc11,
Pkn1, Nfatc2, Cstf2, Arpp21, Psme1, Vps41, Uchl1, Map3k10, Gnb1, Zfr2, Cntn1, Ryr3, Gas1, Prelid3b, Rad21, Mctp1, Tmx3, Armcx1, Gprasp1, Lypla1, Usp11, Chl1, Strbp, Gtf2ird2, Ank3,
Fancg, Cep250, Dpp10, Galnt11, Pten, Anapc5, Vwa8, Rundc3b, Wsb1, Lgr5, Lrfn3, Lrrc3, Pdk1, Iqsec2, Idh3g, B4galt6, Evl, Otud7a, Magi1, Cdk10, Fndc4, Wdr54, Lnx1, Pcdhgb7, Gnptab,
Smap1, Fem1b, Rgs9, Iqgap1, Me3, Cilk1, Inpp4b, Sfrp4, Plag1, Tunar, Tusc3, Ankrd50, Washc4, Fyn, Ift70a2, Capza2, Smpd4, Ube2e3, Mtmr1, Pde3a, Unc13c, Cep135, Nnt, Rftn1, Hmg20a,
Slc30a4, Usp29, Ano5, Fundc2, Dync1i1, Arsb, Rab3c, Slc6a15, Abl1, Plce1, Traf3, Letm2, Nfib, Rgs19, Slc2a6, Zhx1, L1cam, E2f3, Csmd3, Ptpa, Brd7, Fbxo9, Ppm1h, Lrrc42, Ankrd61,
Tubgcp4, Ap1g1, Chd9, Mfsd8, Pnkp, Rnf112, Strn4, Med24, Slc35a4, Afap1, Arfgap3, Bmp5, Apmap, Trim46, Maged2, Ncor1, Fem1a, Mab21l1, Acvr2a, Aacs, Gabrb3, Cdk5, Glyr1, Tbr1, Cd70,
Wdr59, Ctif, Cntn6, Cd83, Braf, Celf2, Slitrk3, Syt1, Atxn10, Zfpm2, Afdn, Mid2, Rab9b, Ranbp17, Nisch, Rnf14, Phc1, Ppp2r1a, Fbxo25, Sema5a, Fig4, Gnb5, Rit2, Fstl5, Mtmr3,
Klhl17, Pnma3, Pnisr, Snrnp48, Anp32a, Cgn, Brinp2, Atp6v1b2, Srsf11, Gng12, Trappc14, Satb2, Gspt2, Top2b, Gdi1, Zc4h2, Tapt1, Nova1, Slc35f3, Vash1, Ppp1r9a, Il1r1, Robo1, Sprn, Tmtc2,
Arid1b, Ppp3cb, Lnx2, Tnik, Glra2, Pde1c, Utrn, Zc3h7b, Col19a1, Eif4a2, Abcf2, Arhgap44, Ano3, Spef1, Tpcn2, Syn2, Pclo, Srd5a3, Etv4, Ash2l, Rnpep, Sgo1, Itgax, Snx13, Chd3,
Fus, Cbx2, Nsd2, Fsd1, Fndc3a, Hace1, Arfgef1, Atp6ap1, Fam78b, Dab1, Tceal1, Marchf7, Nedd4l, Otof, Satb1, Gprin3, Rtn1, Syt5, Naga, Cemip, Ppp1r10, Prkacb, Dlgap1, Anapc1, Ppox,
Chuk, Myo19, Spred3, Gdap1, Ptprd, E2f2, Cdc42bpg, Prr22, Ablim3, Zmym2, Mast2, Arid2, Slk, Rnf11, Cd200, Marcks, Trhde, Tiam2, Ptprg, Cbx4, Fut8, Ntrk3, Elk3, Fam149a, Heca,
Hspa2, Cyth1, Tpmt, Prkar1b, Spast, Wdr44, Cntnap2, Riok3, Elmod2, Ring1, Bcl2l15, Nckap5l, Brpf3, Tmem44, Plppr3, Vat1l, Bbs1, Eml4, Tmem50a, Urgcp, Exo5, Pkd2l2, Ephb1, Pnpt1, Tceal3,
Vamp2, Smc1a, Fahd2a, Capn1, Lztr1, Sfxn1, Cald1, Ctbp1, Sgip1, Adgrb2, Vps45, Parp8, Ulk2, Herc2, Tia1, Tmsb4x, Pja1, Atxn7, Galnt2, Fuz, Flot2, Fam117b, Endov, Rab6b, Tbc1d22b,
Prpsap1, Nrip1, Stat3, Dtx3, Sec61a2, Cask, Fabp7, Rapgef1, Ss18, Crat, Nxn, Dock11, Phactr1, Nav3, Grik2, Lhfpl2, Far1, Smc5, Mllt3, Tial1, Prrc1, Wasf1, Crebbp, Elovl2, Ext1,
Txnrd2, Abcd2, Ssbp3, Slc22a17, Pum2, Riok1, Pld5, Cdkal1, Zmynd11, Zfr, Itch, Myt1, Zc3hav1, Lrrn1, Pgrmc1, Atxn7l3, Lrp1b, Sfi1, Parp12, Serac1, Nfxl1, Fbh1, Mbd5, Csf2ra, Aifm2,
Nipbl, Cbr1, Ap3b2, Plcxd1, Ncam1, Pabpn1, Dcaf12l1, Fbxo10, Haus2, Vps13a, Grk4, Mtrex, Rapgef4, Mapk10, Gpd1, Abcc5, Serinc1, Rgmb, Spg7, Leng8, Ptk2, Nfkbil1, Hydin, Mrln, Arfgap1,
Cacna1e, Cacna1b, Tada2a, Gabrg2, Arl2bp, B3gat2, Pak5, Nae1, Scg5, Lyn, Tpbg, Igsf10, Pip5kl1, Pcgf3, Matr3, Crebzf, Ldoc1, Slc25a12, Wdr24, Lrrtm3, Gpm6a, Man2a1, Vps37a, Sdccag8, Ccdc177,
Pxn, Plppr1, Arhgef15, Cacna2d1, Capn5, Rnd3, Parp4, Comp, Sema4g, Ebf4, Shisa9, Dok7, Acot10, As3mt, Pik3cd, Cttn, Serping1, Clic1, Stxbp5l, Arhgap12, Cd47, Zdhhc17, Elavl4, Mef2c, Pask,
Meg3, Flot1, Rnf144b, Trak2, Map3k4, Mtmr14, Pla2g4a, Acvr1c, Dlg5, Tnc, Kcnq1ot1, Ankrd37, Btbd8, Nexmif, Ipcef1, Calb2, Cadm2, Tgfb3, Cdc42bpb, Nfyb, Ntf3, Coro1a, Rps6ka6, L3mbtl3, Ascc2,
Agk, Dot1l, Slc25a27, Yeats2, Tbcel, Macroh2a1, Dmwd, Ryr2, Maoa, Osbpl3, Vldlr, Rsrc1, Slc39a6, Ckap4, Nbea, Styk1, Synpr, Bpifb6, Cbx8, Stag2, Rasa4, Fam110b, Clasp2, Fam171b, Hs3st5,
Scamp1, Pkib, Epb41l4b, Arhgap33, Lancl2, Ppfia2, Tmem87b, Tmem132c, Ppp1r12a, St7, Med13l, Asxl3, Isoc1, Nf1, Fam13b, Tbc1d16, Adnp, Mest, Tcf4, Pcdh11x, Caly, Tubgcp5, Sox4, Fmr1, Adra2c,
Pcsk2, Lrrc4c, Sms, Smurf1, Abcb10, Smarca1, Adamts18, Hecw2, Entr1, Pex19, Ankrd44, Polr2m, Mtif2, Rsf1, Trim32, Chdh, Fkbp1b, Map3k7, Aff2, Klhl29, Astn1, Gramd1a, Pcdh10, Hdac6, Chm,
Gpr85, Trmt2b, Nyap2, Cdh18, Npepps, Hmgn5, Erc1, Nol4, Thoc2l, Nek6, Dpysl3, Mgat1, Ilk, Alms1, Hivep1, Dlat, Ppfia3, Rdx, Fam193a, Acy3, Slc9a9, Prr16, Samtor, Caprin2, Ints6l,
Eloa, Atg4a-ps, Dsel, Eogt, Igfbp4, Cstf2t, Rock1, Pspc1, Kcnj3, Oxr1, Nrg3, Slitrk2, Tmem183a, Ppp1r14c, Fbxo21, Trappc8, Hnrnpd, Tigd2, Tenm2, Tcf12, Usp47, Brinp1, Slc4a7, Ibtk, Onecut2,
Crmp1, Dnajc6, Csmd1, Fam120c, Dennd1a, Pgm2l1, Alg6, Rab15, Ccnd1, Ankrd27, Atad2b, Nhlrc4, Matk, Pcdha5, Tmub1, Sstr3, Cdh7, Zbtb34, Cdh20, Gpatch8, Guf1, Bcl2, Bmi1, Prmt1, Kcnk2,
Mtln, Zcchc12, Plxnc1, Ccnc, Kidins220, Rims3, Cdc42, Phldb2, Rnaseh2b, Tmem121, Fxyd7, Slitrk5, Wtip, Dsc2, Ppl, Ankrd10, Cst7, Samhd1, Anks6, Luzp2, Hus1, Coro7, Cep170, Dzip3, Mapk1,
Ust, Ywhab, Hs6st2, Gusb, Blmh, Nrxn1, Gpr158, Pcdh9, Rps6kb1, Pacs1, Kcnb2, Stat5b, Plcxd2, Cc2d1a, Srrt, Exd2, Cul4b, Chrna7, Fdxacb1, Sez6, Etv1, Sipa1l2, Gria2, Bbx, Sfr1,
Rabgap1, Csnk1g3, Vegfa, Nhlh2, Asl, Srsf12, Letmd1, Smyd2, Senp6, Nipal3, Syn1, Zfpm1, Prkci, Napb, Decr1, Ncoa6, Cd99l2, Zfp37, Kif16b, Oxsr1, Rack1, Armc8, Pax6, Sppl3, Smc2,
Cmtr2, Pde3b, Atxn7l3b, Rtl8a, Hnrnpr, Pag1, Hmgn3, Erbb4, Nfia, Adgrb3, Stk3, Nvl, Hnf1b, Tep1, Arnt, Rraga, Tmem68, Parva, Jmjd7, Mrpl33, Zfand6, Rmnd5b, St6galnac5, Cdyl, Ddx46,
Syt16, Cnot2, Slc44a5, Mpnd, Wdsub1, Klhl7, Snx24, Trerf1, Trip4, Man2c1, Vwa5b2, Ccdc112, Hyi, Wdr1, Slc26a11, Epha3, Rag1, Ica1, Lrpap1, Hook1, Jazf1, Miga1, Ccdc71l, Ogt, Slc39a10,
Adamtsl2, Tap2, Cdc16, Bmerb1, Rfc1, Cdkl1, Paxip1, Idnk, Snx2, Relch, Tomm40l, Hjurp, Adamts6, Smim10l2a, Cblb, Fam184b, Flrt3, Ybx1, Fam13a, Kdm1a, Fuom, Crot, Dync1i2, Gpd1l, Lrig2,
Grik5, Tafa5, Trpc1, Slc4a3, Ppp4r3a, Grn, Dpysl5, Tmem132e, Sugt1, Uba3, Fry, Slc16a14, Elmo1, Exoc7, Pkd2, Gng2, Itgav, Tceal5, Tapbpl, Taok2, Ift172, Mtf2, Cep120, Sv2b, Snrnp70,
Mpped2, Lrrk2, Tmem131l, Fam114a2, Snca, Scaper, Clec7a, Nap1l3, Fam3a, Maml3, Klf12, Hecw1, Limk2, Tro, Tmem131, Peg13, Fam135a, Akap12, Bcl9, Angpt1, Ehbp1, Dnajb5, St8sia3, Pcgf1, Snx22,
Amph, Rbm28, Ncald, Nsmaf, Tmem191, Fbxl5, Lrrc45, Tubb2a, Tlx3, Ube2o, Pde10a, Gpr17, Cps1, Frzb, Pfkp, Mb21d2, Gnl2, Zcchc8, Zfhx4, Atoh8, Slc25a40, Rnf103, Tmx1, Pak1, Serbp1,
Slitrk1, Hnrnph2, Cmpk2, Arhgef40, Ndst3, Sdk1, Ids, Impdh1, Zcrb1, Rnf43, Cadps2, Nrip2, Pomgnt1, Snx32, Hip1, Cdh8, Rgs17, Rb1, Srpk2, Mvd, Tmem169, Lrrtm2, Phactr3, Necab1, Ssh2,
Zcchc14, Efhd2, Zfp92, Ralgapb, Iqgap2, Dip2c, Fbxo41, Rims2, Gprasp2, Dzip1, Slc8a3, Ntn4, Purb, Ddah2, Baz2b, Fam163b, Pcdh8, Rnmt, Mapk11, Dgkd, Abcd4, Idh3a, Ric1, Actr2, Lmnb1,
H2bc18, Rnf38, Fam219b, St18, Pds5b, Serpinb2, Tsga10, Cars2, Camk2d, Vps13d, Plek, Samm50, Zic5, Ripk2, Sh3bgr, Brd9, Prrg3, Eif4e3, Polr2a, Kansl1, Sdc2, Tmsb10, Hook2, Faf1, Daxx,
Foxj3, Nlgn1, Copg2, Gapvd1, Celf5, Plekha5, Atp6v0a1, Slc37a3, Mpdz, Ppp1r26, Barhl2, Sema3a, Abcb7, Tbc1d31, Pcdhb16, Hsbp1, Ece2, Hikeshi, Polr1d, Nr2f1, Sqor, Macrod1, Racgap1, Phlpp2, Myt1l,
Epha7, Nalcn, Ik, Suv39h1, Brinp3, Akr1a1, Ptchd4, Myef2l, Adcyap1r1, Napg, Zfp28, Tcaf1, Pick1, Carmil1, Atf2, Sobp, Meis1, Ttc13, Lmtk3, Cenpf, Pcdh15, Rabgap1l, Cdk5r1, Atp8a1, Itgb3,
Abhd1, Ociad1, Mfn1, Alcam, Luc7l3, Usp4, Gpr45, Stx7, Plxna2, Col12a1, Nos1ap, Dhx36, Lca5, Klhl12, Atrx, Ttc28, Nyap1, Extl2, Trip10, Tmem150a, Phf21a, Apba2, Add1, Casd1, Amfr,
Gtf2i, Scn11a, Stx12, Metap2, Muc15, Vps54, Usp7, Hpcal4, Rprm, Slit3, Stx6, Ppp4r1, Ywhae, Prpf4b, Hp1bp3, Ralyl, Abcc1, Lpcat1, Unc13b, Frem1, Zdhhc13, Ctsl, Rchy1, Svop, Castor2,
Celf4, Tcerg1, Phf3, Plekhg3, Minar1, Plppr4, Map3k5, Sbf2, Gpd2, Zwint, Ate1, Ctbp2, Eps8, Glmn, Trim33, Capn12, Pik3c3, Ppp6r3, Fbxo11, Atxn2l, Cenpb, Ndfip1, Ccdc157, Grb10, Syngr3,
Ift57, Dapk1, Mab21l2, Ppp2r2b, Smoc1, Dlg3, Tanc2, Slc7a4, Slc2a13, Dclk2, Fxyd6, Ncoa2, Spag9, Phf2, Rhbdl1, Ewsr1

Gene list: Up-regulated Genes In Cerebellum Of HD Q175 Mice PMID26900923
Study: PMID:26900923
